CRCGN015_HEPG2_48H:H04
Homo sapiens, Harmonizome dataset Carcinogenome Chemical Perturbation Carcinogenicity Signatures

DMBA 99.96 um perturbation at 48 h in HEPG2 (Carcinogenome)

Set type: small molecule perturbation
Association: gene-small molecule perturbation associations by differential expression of gene following small molecule perturbation
Measurement: gene expression by L1000 assay

Increased expression (928):
INPP1, ABHD4, CDPF1, H2BC21, BLCAP, TIGAR, MAPK13, IL4R, PHLDA3, LRP10, DHRS7, P4HA2, RALGDS, DNAJB2, PMAIP1, H2AC6, TUBB6, MICALL1, LOC122526780, PPME1, CPSF4, CCDC90B, TERF2IP, TMEM59, TRAFD1,
ZNF226, DDB2, ZNF79, TXLNA, UFM1, ABCB6, CSRNP2, POLD4, SPSB1, LAMB3, SERPINE1, TSG101, TBK1, BECN1, NSUN3, CEMIP2, REXO2, DLGAP3, GABARAPL1, DRAP1, PLK3, SQOR, MAPKBP1, DYRK3, ITPKC,
THSD1, FHL2, GNAI1, COQ8A, KDM3A, ZMAT3, BTG2, FDXR, SYNRG, PRKCD, EPS8L2, UBAP1, FSTL3, BCL10, ORMDL2, H2AC19, TMEM9B, RRAGC, LIF, RALB, ERCC5, DUSP14, MAP7D1, MAP1LC3B, GTF2B,
EIF4A2, CHIC2, IP6K2, RIOK3, SCPEP1, FOSL1, GPC1, GSDME, SESN1, ACTA2, CLK3, DDX27, GSTT2B, KDSR, MKNK2, NDUFAF1, ISG20, DUSP6, RHOF, EPHA2, TTC4, G0S2, MBD1, FASN, VPS4B,
UBE2Q1, BHLHE40, CDIP1, HEBP1, TRIAP1, APOBEC3C, FPGS, GBP2, NADSYN1, AEN, CTSL, ELMO2, CDKN1C, SAMD9, EGR1, KLHL21, FHIP2B, CCDC92, TMBIM1, EMC7, CHPF2, PAOX, ZNF197, COQ10B, SURF2,
ABCC10, TRIP4, CYB561D2, CALCOCO1, PARP12, HCFC2, ATG2A, SLC75A1, MDM2, GCC1, ATP6V1G1, CTTN, PRR13, YRDC, SYNGR3, NEFH, RPS6KA1, ROM1, BATF, THAP3, CASC3, TP53I3, TUT7, TDG, TMEM134,
RELA, SPATA20, RIC8A, DERL2, SLC2A1, ZNF432, TRIM38, CD8A, IER3, TREM1, ARAP2, ANKRA2, TNFRSF10B, SQSTM1, HSPBAP1, BTN2A1, CLPX, OVCA2, ZNF211, SKIC2, COL17A1, PHF21A, PITPNM1, TIMM22, CXCL13,
HPS5, TFE3, TRIM68, ATOSB, CAPZA1, ATG4A, RNF25, SLC50A1, POMGNT1, CABYR, CHMP5, LOXL1, TOMM34, CLNS1A, FAM131A, FXR2, EIF2B2, NBR1, SLC20A1, PINK1, TRIB1, EDN2, ZNF350, PORCN, SERINC1,
FAU, TRIM32, DAPL1, IER2, IRF7, MAFG, ADGRE5, TOR1B, PSMD2, KRT17, ALDH1A3, CLBA1, IL2RA, MNT, ORAI3, NECAP2, RIPK1, PPP2R2D, VPS37C, KLC1, HLA-C, KHNYN, ZNF562, DUSP5, PTGES,
S100A11, HTATIP2, ATP6V1F, TKTL1, RSF1, KDM7A, NR1H2, PLEKHO2, ARAP1, CDK9, TMEM40, OPTN, ACADVL, XPC, H2AB2, OFD1, ZNF557, PSMB5, RABGGTA, FBXL12, BUD31, HECTD3, RNF103, MIDEAS, MRPL49,
OSBPL2, RTF2, ZRSR2, EML3, TINF2, ATF3, SAA2, TM2D1, TRADD, CEL, GADD45A, PSMD13, RAB5IF, SUSD6, YPEL5, NUP58, PJA1, PNRC2, EMC6, ABI1, CCDC86, FAM50A, NME3, GALNS, SEC61A2,
RAB38, ZBTB43, SDC4, HLA-A, HSD17B1, MUL1, PHLDA2, GABARAP, MAP2K3, RCBTB1, GPN2, THUMPD2, CDC37L1, SCAND1, MAD2L1BP, MEAK7, INTS6, WDR26, TRIM22, CIAO2B, GTPBP2, CDR2L, DUSP11, YIPF3, AIM2,
SUGCT, CYB5R1, SMUG1, STAT1, TUBG2, POMP, GPR87, ASB6, STAT3, LAMC2, KDM6B, GHITM, SLC25A28, MKLN1, ACBD3, PHF1, COL7A1, AMPD3, SUPT7L, CLIP4, BAK1, TUBA4A, ANXA8L1, CAPRIN2, TRMT112,
SHC1, AOC2, TRIP12, AAMDC, USP33, TRIM8, CDC16, LY96, TUFT1, ADPGK, ZNF394, HLA-E, TVP23B, KDM2A, ZNF337, UBE2H, NXPE3, PDCD10, POLR2H, SLC67A1, TSPO, DOK7, CYTH4, CLTB, AAR2,
WDR47, ZEB2, TRIM13, CCNG2, CNPPD1, SH2D2A, MON1B, LAP3, PRDM4, MICA, SNAI2, MINDY3, ATP6V0E1, MEAF6, TRAPPC14, ZCCHC24, KRT14, COA4, RNF44, BATF3, AOAH, PLCH2, BTBD1, SOCS3, DNTTIP2,
PPP2R5B, SLC9A1, SLC35F2, ZBTB48, PI4K2A, COX8A, MED9, PRKRIP1, SREBF1, FNBP4, DFFA, CD82, PSMC1, CCNL1, TRIM21, AMZ2, KANSL2, HIF1AN, ZNF783, MAF, KLC3, STAMBP, TWF2, PPP1R13L, SLFN12,
RPS27L, PMP22, UBE2D1, ARPC1B, MMADHC, ARHGEF2, MICAL1, YIPF1, SIRT2, TXNRD1, ZNF222, MARCHF5, JAG2, WHR1, YTHDF1, STOM, HSPB8, PLEK2, COL4A5, EXOC1, EDA2R, C2CD3, IL2RB, ITGAV, BBC3,
ATMIN, CPT2, SH3GLB1, RB1CC1, NOP2, RSPH10B2, ZNF212, CCL8, FBXO3, BGLAP, ISCU, LAMTOR5, IFNG, PROCR, GORASP1, SRP14, AMIGO2, SLC29A3, MVP, ZNF195, KIZ, NELFE, EIF3D, IFT20, MFN1,
ELL2, LOC124904942, H2BC5, ACHE, PRKAA1, FOLH1, BSDC1, CTF1, RNPEP, SIRT7, EOGT, RAB22A, VDR, HLA-B, POLR2M, MAN1B1, SEC14L2, NGFR, KDM5C, C6orf89, PHF11, TNFRSF1A, ADGRG1, PSMD7, CCL18,
MMP12, MFAP1, RAB11A, CTC1, SRPX, TWIST1, DSE, CPM, PLEKHM2, DNASE1L1, NOP10, NXF1, KRI1, UBA3, RAP1B, TRNAU1AP, PSMB4, YBX3, UBE2G1, GPATCH3, NDUFA8, SLC6A15, ZNF140, WHRN, KRT5,
RPP38, MRFAP1L1, HTRA2, SSX5, TCP11L1, INPP5E, TOR1A, NCF2, UBXN7, GPR153, UNC13D, MEIS1, PBXIP1, FLCN, PHC2, EIF2B4, ATG9A, S100A2, FDX1, PIWIL2, ZNF593, ARID5A, ZNF692, RAP1GAP2, STARD5,
DPF2, STXBP3, GNG11, ABCF3, SETX, ANGPTL2, ACTR10, LITAF, LRRC47, BNIP3L, PLXNA1, STX12, POPDC3, HOXA1, SFTPA2, BHLHE41, BRD2, MEA1, WBP1L, EIF6, TBC1D2, LPIN1, CYTH2, AMPD2, CLCA2,
ARHGEF5, SEC22B, DNAJB4, DTD1, CHMP1B, DKKL1, RNF114, UPP1, LOC114841035, POLL, SMPD1, LIN37, MOSPD1, TMEM132A, GZMM, SUPT5H, ZNF415, FOS, TNIP1, BTG1, LIMK2, MOAP1, TICAM1, KDM5A, GYS1,
CHMP4B, SPCS2, APBB1, STX3, TDP2, DIP2A, ZNHIT6, ERCC3, PFN2, RIN2, NFE2L1, CAVIN1, MPDU1, CASP9, KIFC3, GLRX2, NCBP3, MYNN, ZBED5, HSD17B14, LOC128125814, ADA, TRIM39-RPP21, ELF4, GIPC1,
TOM1, RNF19B, BASP1, LMBR1L, FOXO1, DNAJC4, ZKSCAN5, RNF113A, EVC, SMIM29, ZNHIT3, PSMA4, VAV1, C1S, PSMB8, KHDC4, RAB5B, ZBTB17, SFXN3, NRIP3, FAM53C, ZNHIT2, SLC31A2, TRIP6, RNF34,
HSPB1, APOL2, ELOVL1, FBXO46, SLC10A3, THTPA, KRT7, WDR73, KRT32, GSTM3, IRF3, RNF39, ZSCAN9, STEAP3, ABTB2, CIDEC, CNKSR1, APBA3, UQCR11, PLIN3, RBM22, SPINT1, SGSH, CIB1, CTR9,
CLIP1, BMS1, CHRNB1, GNL2, MAP3K14, ARFGAP3, TGFB1I1, TSC22D4, WDR37, METTL22, PLAC1, SARS1, CES2, CDC42EP2, USP47, BRMS1L, STK17A, RALGAPB, LIG4, TP53BP1, INPP5K, PML, NAMPT, LTBR, INPPL1,
KLRC4-KLRK1, H2BC12, N4BP2L2, KEAP1, PNMA8A, UBQLN2, LDHB, DDRGK1, TJAP1, NACAD, BACH2, PIGG, MICALL2, PFKFB3, STAT6, RFPL3, CCSER2, NDUFB5, FMNL1, PLEKHB2, INPP5D, OSTM1, PLTP, FBXW7, AAGAB,
ZBED2, ALDH7A1, CDC34, PPP2R2A, DVL1, IRGQ, CAMLG, RSAD2, CRISPLD2, GZMK, NOL3, WDR83OS, CD247, NAB2, COX6A1, ADNP, NDRG1, ARPC5L, ABCC1, CROT, BAG3, MTCH1, NOL8, CCNDBP1, GZMA,
ULBP2, TNIP2, WSB2, BCL2L13, FURIN, RNF10, APPL2, ATG2B, FBXO28, RPP40, BDH1, PPP4R1, GTF2F1, VPS37B, PSMB7, ZNF45, DHX32, PRAF2, CYBC1, FAM13B, NDUFS2, NUMA1, CSGALNACT2, PRKD2, PLAAT3,
PCID2, HSD11B1, HSPA1A, CRYBG3, TOR4A, ARPC5, NUDT9, HLA-G, ICAM1, NUAK2, S100A3, FRMD4B, VWA5A, ARSA, PSMA5, NIT1, ELL3, RHOC, KLF11, HEXIM1, CSAD, RAB9A, WDR44, PKM, GPR137B,
ACOT9, TMEM50A, RINT1, NAA16, RAB11FIP5, CANT1, GULP1, RND3, OXLD1, TMC7, SLC2A5, PANX1, TOLLIP, SERPINB8, CD80, GLTP, METTL25B, PLSCR3, GOLM1, SUN2, BBX, SIN3B, HPS6, DEPP1, KIF3B,
RAPGEF6, LOC124900275, TRIM62, FOSL2, ADAM17, IL1A, AKIP1, ADO, GDI1, TRIP10, SLCO3A1, TMUB2, MMP24OS, KCTD2, SCRIB, CRY2, BPNT1, RSRC2, EXOC2, CCL5, TAOK1, LOC102724023, GPBP1L1, PPCS, EGFL6,
BCL3, ZNF143, WBP2, SUCO, PSMB9, FAH, UBXN6, GP9, HSD17B3, CREBL2, RLF, FAM32A, MAP6D1, PSMD5, ZNF133, SPG11, PFDN2, FBXO42, LSP1, ERCC6, B4GALT5, TNFSF9, ZNF426, ISL1, CBX6,
BDKRB2, TRIT1, STX6, TMEM127, COQ9, FADD, SLC25A22, ZFAND5, RPF1, IRS2, UTP11, CLEC1B, ZNF276, GHR, NXF2B, CIAPIN1, ZFTRAF1, AVPI1, SP140L, MORC2, POLR2G, CLDN4, PANK4, CNTN2, RRAS,
SNAPC1, RETREG3, IL6, MXI1, UNKL, PARP3, PEX13, ATP6V1D, URGCP, ZNF721, MFN2, ZNF532, SERPINH1, UBL5, PLIN1, MRC2, HADHB, SLC30A4, NPTN, NYNRIN, TAX1BP1, PRX, ULK1, SENP6, KPNA6,
RBM47, GOLGA7, ZNRD2, AIRIM, TIMM8B, MORC3, RMC1, M6PR, ARHGAP25, LBHD1, ADIPOQ, AKAP10, CERS4, TMEM140, RHOQ, FAM222B, MTX2, RIPK4, OTUD3, CAB39L, LAIR2, MITF, PLAU, UBFD1, STAT4,
HSPA1B, SATB1, DSG2

Decreased expression (998):
ALDH1A1, MCM3, CDC20, CCNA2, IL17RB, KIF4A, APOH, PLK1, KIF15, APOA2, TOP2A, SPC25, S100P, MAD2L1, BIRC5, FBF1, CDC45, GINS2, PECR, MCM5, MCM6, GINS1, KIF18B, PYCR1, HAT1,
KIF11, OIP5, PROM1, TTK, CCNB2, FOXM1, DLGAP5, PLIN2, DCK, NCAPG2, CDC25B, NCAPH, LBR, CDT1, LMNB1, EHHADH, MTHFD1, TK1, MCM7, HADH, PRC1, MCM10, ASPM, HMGA2, EPB41L2,
HMMR, SNRPA, NEIL3, ARHGAP11A, FBXO5, DHFR, MIS18A, CCNB1, ZWINT, MCM4, HJURP, PLK4, CHAF1B, SPAG5, RNF130, NUP85, KIF20A, SLC2A2, STMN1, CPB2, C5, RBMX, FIRRM, ASGR1, AURKB,
POLE, CENPU, KIFC1, AHSG, A1CF, ITIH2, ADH6, TOPBP1, GPHN, NFIL3, SERPIND1, PBK, MSH2, TRIP13, KIF22, CENPE, CENPA, ASF1B, CHAF1A, AMBP, CDC6, DTL, KPNA2, MYBL2, TMEM97,
EZH2, CDCA3, NDC80, SKA1, SERPINA7, APOM, RNASE4, ELOVL6, NT5DC2, VRK1, RFC4, TRMT5, USP1, PARPBP, MKI67, RFC3, CDK1, PSRC1, SHCBP1, HMGB2, RSU1, ADH5, UBE2C, SLC30A10, FANCC,
STIL, ERCC6L, PAH, RACGAP1, NASP, LSM5, NEK2, FANCI, CDCA8, TF, TARBP1, POLE2, DTYMK, DSCC1, ALDH8A1, TPX2, H2AZ1, BRCA1, AURKA, APBB2, MOCS2, EXO1, KNTC1, NSMCE4A, CENPM,
TEDC2, NUP93, CDKN3, RAD51AP1, C4BPA, CDC25C, MELK, PPIH, KIF18A, ITIH3, DUT, DNAJC15, SERPINC1, CENPI, TMA16, KIF23, SUV39H1, DONSON, HMGCS1, APOC3, GIPC2, HELLS, PRIM1, TACC3, UGT2B28,
HMGCR, WDR76, GGH, TROAP, CHEK1, BUB1B, RPA3, ASGR2, DEPDC1, FMO5, SULT1E1, XYLT1, ATAD2, POLA1, CCNF, PROS1, TBC1D5, NCAPD2, LSM3, KIF14, CEBPA, NUSAP1, GATM, FANCA, PHOSPHO2-KLHL23,
WDHD1, C2CD5, HPR, FABP1, SMARCB1, POLA2, GTSE1, POLK, EXOSC9, HNRNPA2B1, DDX39A, AGXT, CLIC4, CPNE2, ECT2, ANG, RBM3, SLC17A2, MPC2, RAB4A, AKR1D1, NR1H4, PLCXD1, SERPINA10, CASP8AP2,
ECHDC1, MBL2, UGT2B4, SALL1, PIMREG, SEPHS1, FEN1, ORM2, SERPINA4, HMGN2, UGT2A3, RANBP1, SERPINF2, PFAS, CCDC170, WDR62, ABCG5, CDC7, TSPAN7, LRRC31, H2AZ2, SIPA1L1, GABRA2, KNG1, PRODH2,
RAD54L, E2F1, FDFT1, MCMBP, CBX5, RBL1, TMPO, DNMT1, HNRNPA3, UNG, PCBD1, USP39, SNX5, SDC2, E2F8, APOA1, CFHR5, HMGB1, SRSF2, UBR7, CREB3L2, INPP5A, RMI1, CENPQ, BMP4,
ZMYM1, L1TD1, IGFBP1, RMND1, ZWILCH, APOB, SLCO4C1, ATF6, MYC, PPA2, NUP43, CTNNAL1, F9, MAT1A, LIME1, SEC13, EML4, SLC25A13, SAE1, TIMELESS, SOAT2, MTTP, NUS1, CCNH, KDELR2,
ORC6, BUB1, RIDA, PNPLA3, CENPF, LYZ, CENPN, AP3B1, DBF4, KHK, SULT1B1, RGS7, NDC1, CDC23, LIPC, EXOSC8, HNRNPDL, NLRP4, EBAG9, C8A, INHBE, RAD51, TIPIN, ADRA2C, GPC3,
POLR1A, PSIP1, HLF, AGGF1, RFC2, SULT2A1, MSH6, GPR88, NUDT1, IDH2, MAP3K4, GJB1, RECQL4, F7, DPYSL2, GCSH, ASPSCR1, DHX35, SLC37A4, SLC25A10, ADGRL3, CLN6, NCAPG, SERPINA6, ANKRD44,
FGFR4, TRAIP, ELP4, PGM1, POLD1, MIS18BP1, SLC43A1, RPS6KA3, MBNL3, ADI1, ZNF587B, USP11, SAA4, CDK4, GLDC, BORA, ANP32B, GINS3, PLPPR1, CCL16, ORM1, PTPRG, NANOG, ASRGL1, ADISSP,
ANKRD28, PRKDC, PIPOX, FGA, PAXIP1, ACSM2A, RRM2, TTF2, GAS2, H2AX, MAOB, PHGDH, CFI, TUBGCP3, LLGL2, SKI, ABCC6, PRMT1, MRPS27, PSMG1, UXT, HNRNPAB, CYP27A1, ACADSB, SLC25A1,
IMPA2, MAN1A1, RPIA, NSD2, SLC22A7, SYNE2, SRBD1, TRIM24, PHACTR2, NCOA3, SRSF3, ITGB3BP, GSTCD, SHMT1, TM4SF5, ZMIZ1, TLR5, CA5A, ROCK2, FBL, PAICS, DSN1, ZNF83, CCNC, POLR2I,
SF3A2, RAB33B, MANEA, ITM2C, EIF3CL, NUP205, DUSP9, LRRC59, NUDT6, ANAPC15, AUNIP, BHMT, SH3D19, PLG, B4GALT6, MAP4K4, FOXN2, CRIPTO3, MNAT1, CBFA2T3, PKLR, DCTPP1, MATCAP2, CD302, GPLD1,
PDZK1, DAG1, UPB1, FANCG, CEP55, PCYT2, SPDL1, ATAD5, LPAR4, SMC4, FLT3, RGN, PTBP1, LSM4, CZIB, MTREX, RFWD3, TTC27, CENPX, DCPH1, ST3GAL6, NRGN, HNRNPD, ISOC2, PXMP2,
PLCB1, SHMT2, CLMN, CRYM, MPZL2, COQ2, FN3KRP, PKIG, MS4A3, LSM2, RHBG, SRP9, GGCT, KANK1, FAM117A, TUBD1, TRIM28, ANAPC1, FAM184A, HS2ST1, NME4, POLD2, MRPL19, ABCE1, ARHGEF10L,
S100A1, ELMO1, MYO5C, ABCD3, GPS1, NUCKS1, EPS8, HCFC1, PDIA5, CD320, ENOPH1, DDX46, LSM6, CEP57, GPSM2, SRSF1, RAP1GDS1, FXYD2, ORC3, DDX11, HPD, KAT8, ANO10, HBG1, NUBPL,
TRMT11, PARP2, HACD3, GUF1, NDUFB6, GALK1, PDSS1, MCM9, SLC19A1, GMPS, NCAPD3, CEP43, ART4, PDSS2, DEK, CALB1, WDR18, HERPUD1, VASH2, SELENBP1, PPIP5K2, PHKB, RNF103-CHMP3, RHOBTB1, PRKCB,
RRM1, PDXDC1, CXCL6, PTGES3, SHC3, CER1, SERPINA5, CCL15, AGMAT, SORL1, PCLAF, SQLE, FAM169A, CACNA2D2, LRRC40, RAD54B, NRTN, RBM14-RBM4, CFHR2, RBP4, PCP4, TXNDC5, NREP, ST6GAL1, MPC1,
SLC35A3, LECT2, FABP7, SNRPA1, CACYBP, TBC1D8B, CDCA4, DHRS3, AAAS, SERPINA1, DAZAP1, SLC17A9, NUP37, NUDT21, GPR176, SLC27A5, FXYD7, IARS2, CDK2, TIMM9, C8B, CGREF1, ODAM, SELE, DNAJC9,
PLXND1, IDI1, CEP83, IGSF1, ELOVL2, ERI2, PTPRB, SUPT16H, HAUS7, EMID1, ITFG1, ACOX2, DSG1, MAZ, ABCB7, MGLL, PEBP1, PTPRZ1, VTN, CSF3R, XRCC3, PCOLCE2, DMAC2L, SYNCRIP, HPRT1,
CLOCK, CP, NUP54, AMT, THAP7, CDO1, ZSCAN5A, ARSL, QARS1, CADPS2, FYN, SUMO2, HMGN1, PI4KA, CHRM3, MRPL23, ANAPC10, ABCB11, BLM, PHLPP1, FGB, PON1, FARP1, UGT2B10, NAGPA,
C1QTNF3, HACL2, SYNJ2BP, ZBED8, FAM107A, THEM6, KIF2C, ANO3, SERINC5, HIRIP3, MRPL11, GPM6A, SLC16A10, ERBB3, CHKA, CETN2, TRA2B, MRPL37, ACSM3, DENND10, LRRC17, MVD, DEFA3, NPR2, SNRNP25,
EIF2AK1, PRIM2, IPO5, TAF9B, TCP1, XYLB, FUS, MGAT4A, HSPBP1, RNF144A, ARL2, UBA5, ADTRP, SPRY1, RRP15, HMGN3, NIF3L1, ERAL1, CACNG4, RALGPS2, USP6NL, GTF2I, SP8, HIRA, CFHR3,
FAR2, COX16, TUBG1, MUC5B, DPYS, NPTX1, SLC25A40, PDF, MTFR1, NTSR1, TMEM267, CHMP6, UCHL5, TFAP4, WBP11, MRPL3, ELAVL1, MUC7, AIFM1, FGL1, SIVA1, DBNDD1, CPPED1, ERLIN1, RFXAP,
PCCA, MYO10, H1-10, CENPS-CORT, TOMM20, SEC23A, MAP3K1, BCKDHB, NUP133, ZMYM3, CTSG, SHPK, COQ7, NDUFS4, GTF3C2, SLC2A10, UBE2S, RHOBTB3, DPYD, ASF1A, DIAPH2, NPM1, MMP15, CYB5B, MXD3,
NFE2, LRRC19, GPA33, PTTG1, CKAP2, CPVL, SLC27A2, XRCC5, VSNL1, KLHDC3, SLC2A4RG, CALML5, CDH2, NUP210, DCXR, ADD3, DNMT3B, TIMM13, RBBP7, TBCD, PMM2, ANXA9, PLXNA2, SF3A3, ERBB2,
HEATR1, HMBS, POGLUT2, THOC6, METTL9, NNT, SMC3, MTERF3, CLCN5, NHP2, CDK7, GEMIN2, AQP5, OTC, SEPTIN11, PHF10, ATF7IP2, ANXA6, CST1, ATG5, PSMD6, NR1I3, PGLS, GALP, ACSS3,
TUBGCP4, EIF4E, TTC31, ABL1, ANGPTL8, SAP30, CLINT1, ICAM3, SLC17A3, AGAP1, TIA1, HSDL2, LTBP1, TBXAS1, TCF12, DLC1, CSE1L, NDUFB11, NEK4, ITPR2, EMP2, TP53RK, SFXN1, GLYAT, CETN3,
HHLA2, AGPAT5, BTBD2, DPPA4, PIGR, CLDN3, TRIM37, RAB17, TJP3, AHCY, ADNP2, GRID1, C4BPB, NECTIN3, FHL5, MNS1, UBA2, RUVBL2, ATP5PO, MPO, TDP1, MRTFB, GMDS, NEDD9, CBX3,
CD7, PLPP3, SCN1A, LARS1, HAUS4, KCTD11, PTMA, LIMS2, NCK2, TFB1M, PANK3, CAMKMT, GAR1, ZNF286A, ATP6V0E2, OSGIN2, SCCPDH, RPUSD2, ITIH1, HPX, DOCK4, TAF5, ZNF552, SSX2IP, VANGL1,
DDC, HDAC2, LOC102724560, CARHSP1, REV1, CEP192, TASP1, NUCB2, COL2A1, MATR3, CEP152, MYRIP, OPCML, NDP, TBC1D10C, APOC2, THOC7, CYP7A1, MAGOHB, EPB41L5, KIF20B, NUBP2, CDC25A, CD200, NAE1,
ERCC8, TRHDE, NHLRC2, ASB9, SLC47A1, MYLK, TMX1, ARHGAP24, ZMYM4, CCDC15, SUV39H2, ARMC1, BEX2, YEATS4, CENPB, HNRNPR, NUDT13, EIF4EBP1, RAB11FIP3, DNA2, KIAA0586, U2SURP, MEF2A, DIXDC1, PLCE1,
LRPPRC, APOF, AP1AR, CDH11, FRAS1, SLC17A4, UGGT1, SNRPB, FAM110A, SRP72, PRPSAP1, NETO2, LOC102724652, PTDSS1, ZBTB5, PLP1, CDKN1B, MAGED1, PGCKA1, COBLL1, COL9A3, SLC39A7, DAPK1, BCLAF1, SCGN,
MEX3D, OGFOD3, ARPP21, TRAPPC2L, PCDHGA3, SPTSSA, SGPP2, JADE3, SNTG1, SATB2, CYB5A, TTC3, TMOD2, FST, CX3CL1, SEPTIN7, CD99, SLC17A1, FTCD, TBCE, CD207, POLE3, ADH1A, HNRNPM, PEX3,
ZIC3, SLC28A2, DDAH1, TFDP1, TBL1X, CDC40, C8G, PSME3IP1, ABI3BP, RAB15, CKS2, RIBC2, MGAM, ATL2, THNSL1, FOXA2, OCRL, GBA3, PYCR3, HSPD1, IFRD2, FKBP3, IQGAP2
